# AC-50-JK54_0.1uM

Organism: Homo sapiens
Source: Harmonizome dataset NIBR DRUG-seq U2OS MoA Box Gene Expression Profiles
Set type: drug perturbation
Association: gene-drug perturbation associations by differential expression of gene following drug perturbation
Measurement: gene expression by RNA-seq

Dose=0.1uM, Clomipramine, Serotonin Transporter (SERT) Inhibitors targeting SLC6A4 (Novartis, 2801)

Increased expression (2):
MYL6, VIM

Link: https://pubchem.ncbi.nlm.nih.gov/compound/2801
